Organism: Homo sapiens
Source: CM4AI KOLF21J CRISPRi Gene Perturbation Atlas, Harmonizome

Up-regulated genes (225):
GPR22, ANKS4B, KCND1, FIP1L1, MYL12A, BEST2, H4C1, SWAP70, NAP1L2, S100A1, GFI1B, HBA1, ABCA9, TSPAN19, IL22RA1, MTLN, ADTRP, MYO1G, CPA2, AMY2B, NCR3LG1, ACTL10, CSTA, ZPBP, ANKRD36B,
OR2AG1, RIPK2, EHMT1, GRM6, PICALM, ACKR4, MYOM2, C1orf105, ZNF449, BHLHA9, MFNG, HEYL, CRYGB, KLK7, KLHL10, ATP8B4, PVRIG, ACKR1, NDST4, COPZ2, SLC28A1, SLC39A5, SERPINI2, FGF16, DDX4,
LOC124904542, IRAG2, TAS2R1, NPB, MRPS2, CYP27B1, TMPRSS7, GOLGA6C, OR14A16, GGACT, NCAPG2, IL21R, CDH10, TYROBP, CD8B2, TAS2R46, MAGEB17, MYOZ2, EEF1AKMT4, SPEF1, PNMA6A, ADRA2B, PNCK, TSPYL2, POU3F4,
COX6B2, UPK3BL2, GAST, ADGRE3, CCDC170, MT1A, PADI1, CABP5, ST18, JAZF1, ITGB2, UCP3, DAAM2, ACSL5, AMBRA1, KLK11, SMIM45, NYX, FPR2, FAM161A, ANGPTL7, ZGRF1, GATA3, TRPA1, FOXR1,
ENTPD2, GJB1, SOX18, ZNF804A, GPR39, LCNL1, OOSP3, C18orf32, MSX1, CELA1, PDZRN4, NOTO, MARCKS, OR3A1, PRDM7, S100A5, GPR20, NPIPA7, MZB1, SIK1, PECAM1, SERPINE1, POTEJ, C3orf22, OAZ3,
TRIM17, WNT9B, ZSCAN5B, LIAT1, POTEI, INO80B, GPRC5D, PCDHGA9, CLEC18A, THG1L, NKPD1, DRC12, TMPRSS13, MAP3K7CL, PTGDS, CD36, CLCA4, FAM90A26, KLK14, MPRIP, AQP9, CD248, SUN3, OVOL3, CYLC2,
DCAF17, CLEC4C, CEP295NL, KLHL33, KREMEN2, UACA, OXTR, FBXO40, FCGBP, TIMM9, FYCO1, KPNA7, SNIP1, WFDC11, ST6GALNAC1, CD274, BIRC3, MUCL3, SIGLEC5, HAPLN2, DGCR6, PTPRQ, MYBPHL, SSTR1, TAS2R30,
ANGPTL8, ZMYM2, AQP3, CAPN9, PGM5, LMX1A, C22orf42, EVI2A, PRSS36, NTRK3, RPL11, WLS, AKR1B15, SPINK6, FCER1G, HPX, SYTL5, TLE6, PTAFR, ZNF486, BDKRB1, LY6K, HFE, NDUFA2, TIMM29,
MAPT, NBPF10, MINAR2, TBC1D26, PIGL, OR2A25, MZT1, MOGAT3, MOBP, TOB2, PF4V1, KLK12, H3C1, VWA7, TGM7, TBXA2R, FAM181B, ASB15, TNNI1, RGPD4, TSEN15, RAD21L1, HORMAD1, COX4I2, HBD

Silenced gene: DKK3
